Transgenerational Thyroid Hypothalamus F2 GSE116568 3
Mus musculus, Enrichr library RNAseq Automatic GEO Signatures Mouse

Study: GSE116568
Set type: genes differentially expressed between conditions of a GEO RNA-seq study

Up-regulated or higher (250):
Acot13, Actr1b, Adarb1, Adi1, Ado, Akain1, Akap19, Ankrd34c, Anln, Ano4, Arap2, Aspa, Atp2a1, Atp2b1, Atpaf1, Avpi1, Bin1, Bmal2, Bmf, Bok, C5ar2, Ca2, Ca4, Ca7, Cap2,
Cdk19, Cenpb, Cers2, Cfap74, Cldn11, Cops7a, Cplx1, Cpm, Cpne7, Cpne9, Cpox, Creb5, Cryab, Csrp1, Cttnbp2, Cyp2j12, Dbndd2, Dffa, Dock10, Dsp, Dusp5, Dynlt1a, Eef1akmt1, Efhd1, Efhd2,
Eif5a2, Elmo1, Elovl1, Emilin2, Epha4, Epn3, Erbb3, Ermn, Esrra, Esrrg, Etnppl, Evi2a, Fa2h, Fads6, Fah, Far2, Fbl-ps2, Fbxo2, Fcsk, Fgf9, Fhdc1, Fndc4, Foxp2, Frmd8, Gabra4,
Gabrd, Galnt6, Gamt, Gcnt4, Rgs16, Ggt7, Gjb1, Gjc2, Gjc3, Gm26965, Gm34583, Gm5909, Gm6645, Got1, Gpd1, Gpr37, Gpr62, Gprc5b, Grb14, Grin2c, Grm1, Gsn, Gss, Hapln2, Hsd17b7,
Il1rap, Insc, Josd2, Kcna1, Kcnab1, Kcnab2, Kcnab3, Kcnc2, Kcng4, Kcnj9, Kitl, Klhdc8a, Klhl2, Klhl4, Klk1, Klk6, Krt12, Ldhb, Ldhb-ps, Lgi3, Lmo7, Lmod2, Lpar1, Lynx1, Lztr1,
Mal, Man1a, Mcam, Mcf2, Med23, Medag, Mef2a, Mkks, Mobp, Mog, Mag, Napepld, Ndrg1, Ndrg4, Necab3, Nefh, Nefm, Nexn, Nkain1, Nkx3-1, Cnp, Nrip3, Nsmf, Ogfrl1, Opalin,
Osbpl1a, Osbpl3, Paqr4, Patj, Pcdh9, Pcp4, Pcp4l1, Pcyt2, Pde8a, Pdlim2, Pdp1, Pex5l, Phospho1, Piga, Pik3c3, Plekhb1, Plekhg1, Plekhg3, Plekhh1, Pllp, Plp1, Ppme1, Ppp1r14a, Ppp1r3a, Ppp4r4,
Mbp, Prkcd, Prom1, Prr5l, Ptpn3, Ptpn4, Pvalb, Pycr1, Pygm, Rab37, Ramp3, Rasgrp1, Raver2, Reps2, Rgs3, Rgs4, Rgs7bp, Cck, Rnf112, Rnf225, Rora, Rps6kb2, Rtkn, S1pr5, Scn1a,
Scn2b, Scn4b, Selenow, Septin4, Serinc5, Setd7, Sgk2, Sgpp2, Sh3bgrl2, Sh3d19, Slc17a7, Slc24a2, Slc44a1, Slco1c1, Smad7, Snap25, Sptssb, Srpx2, Stxbp6, Synj2, Synpo2, Sytl2, Them6, Tmbim1, Tmem125,
Tmem25, Tmem278, Tmem41a, Tmem63a, Tmod1, Tnfaip6, Tnnt1, Trf, Trnp1, Trpm6, Tspan15, Tspan2, Tstd3, Ttll7, Ugt8a, Urm1, Usp43, Usp54, Vamp1, Vav3, Wnt9b, Zbtb7b, Zdhhc22, Zfp101, Zmat4

Down-regulated or lower (250):
Sdc3, Wdr6, Zfp92, Bmp7, Ly6h, Ppp1r3b, Kcna3, Kctd12, Cdh1, Caps2, Dynlt1f, Basp1, Dcaf7, Ssbp3, Ptprf, Cadm1, Parp4, Cpne1, N4bp2, Klhl42, Plxna1, Nrxn2, Klhl23, Msi1, Oxt,
Asic1, Ahdc1, Vwa5b1, Dpysl5, Cacna2d1, Pcdh18, Clec3b, Rps6ka6, Megf6, Sox9, Tead1, Cemip, Rcan3, Hic1, Nhs, Tspan18, Cngb1, Ednrb, Igf2, Adamtsl3, Mtss1, Ppp4r3a, Fgfr1, H1f10, Slit2,
Cavin1, Irs4, Sfrp2, Tbx3, Egfr, Ptgds, Prss35, Dner, Gfra2, Otp, Scml4, Prrt4, Hunk, Tnfrsf8, Osr1, Npas3, Trh, Foxc1, Ehd2, Ahi1, Loxl1, Bmp3, Alcam, Scn3a, Adgra2,
Ltbp4, Slc12a7, Nrp1, Slc47a1, GM28048, Gpsm1, Kcnh1, Traf5, Zbtb10, Fnbp1l, H2-Q6, Ranbp3l, Hap1, Trp53i11, C2cd4c, Cdh24, Slc30a10, Slc22a6, Rgs12, Foxc2, Fzr1, Pde3a, Pcdh8, Bcam, Tmem200a,
Pcdh19, Mcm6, Raph1, Srsf12, Hs6st2, Mgst1, Nrp2, Sdk1, Maml3, Nfix, Cul7, Dera, Tcerg1l, Atp7b, Dcaf12l1, Sgpl1, Unc5a, Bfsp2, Igdcc4, Fam180a, Ddr2, Fbn2, Slc1a4, C4b, Plpp3,
Fndc3a, Fabp7, Nr5a2, Cdh22, Irf2bpl, Sik1, Cmtm4, Efnb1, Mdga1, Lamb2, Vgf, Lrfn1, Mest, Marchf1, Hacd4, Mpeg1, Dach2, Unc5d, Smoc1, Rftn1, Slc6a12, Fbn1, Sfrp1, Flnc, Tet1,
Spsb4, Maged2, Hmx3, Gabra5, Kdm2b, Notch2, Map3k2, Aebp1, Dock11, Clmp, Fndc3b, Slc13a4, Marchf9, BC067074, Gpr179, Steap3, 2310022B05Rik, Dab2, Lrp5, Bicc1, Doc2a, Il17rd, Nid1, Zdbf2, St8sia2,
Reln, Phf13, Scn9a, Pcsk5, Cdh13, Stom, Cybrd1, Htr1b, Slc8a2, Trpv1, Esr1, Pcdh17, Slc26a7, H2-Q2, Rrad, Zkscan16, Sstr2, Mrc2, Plxnc1, Ankfn1, Igip, Onecut3, Col5a1, Stab1, Ptpn14,
Nop58, Fzd3, Gm42715, Lmtk3, Camsap3, Sh3pxd2a, Dgkk, Rtl4, Prkg1, AW551984, Trhde, Lama4, Fosb, Zfp853, Rgma, C77370, Jag2, Spdef, Tent5a, Tnrc18, Qrfp, Mmp17, Dtd1, Thsd7b, Piezo1,
Tex16, Dchs1, P2rx7, Mrgprf, Sppl3, Rtl9, Prdm6, Rev3l, Svep1, Slc6a20a, Hdc, Fam117b, Serpind1, Ptk7, Fmod, Slc25a34, Sidt1, Fos, Syt14, Plxnb2, Col12a1, Skint4, Nynrin, Avp, Nnat
